CTSA
Homo sapiens, Harmonizome dataset LINCS L1000 CMAP CRISPR Knockout Consensus Signatures

cathepsin A. This gene encodes a glycoprotein which associates with lysosomal enzymes beta-galactosidase and neuraminidase to form a complex of high molecular weight multimers. The formation of this complex provides a protective role for stability and activity. Deficiencies in this gene are linked to multiple forms of galactosialidosis. Alternatively spliced transcript variants encoding different isoforms have been found for this gene. [provided by RefSeq, Jul 2008] (NCBI Entrez Gene Database, 5476)

Link: https://ncbi.nlm.nih.gov/gene/5476
Set type: gene perturbation
Association: gene-gene associations by differential expression of gene A following perturbation of gene B
Measurement: gene expression by L1000 assay

Increased expression (249):
DLK1, XIC, MAP7, LTF, IFIT1, RELB, SCGB2A1, CRIP1, PEG3, IFI27, S100P, GUCY2C, AQP3, IFI6, S100A7, MLF1, ISG15, MYB, CEBPA, HOPX, HERC6, CASP10, SCGB1D2, TNFAIP3, FABP7,
PROM1, WASHC4, SORL1, DKK1, MX1, IFI44L, NT5E, ATF3, IFI44, OAS3, ABLIM1, CALML5, NLRP2, TNFSF10, IFIH1, OSR2, LGALS1, RIGI, ZDHHC11, DRC9, GABRP, CXCL8, CSTA, TFAP2C, USP18,
LAMP3, OAS2, CCN2, RSAD2, PAPSS2, IFITM1, TBC1D31, OAT, CLDN10, KRT7, INAVA, SCGB2A2, COQ8A, RGCC, MUC5B, RARRES1, HERC5, CXCL1, SPAG1, SLC44A4, FGFR3, PHF11, KLF4, CCL20, CCNA2,
ADD3, MALL, NEU1, SGK1, F2RL1, SVIL, AOC1, MUC16, GREB1, MARCKS, CSGALNACT1, CRISP3, ITM2C, PARP12, KLK10, LY6D, PDGFRA, EHF, GRB7, GRAMD1C, MORC4, ALDH1A1, MYO1C, CLDN3, BHLHE41,
KLK11, PIP5K1B, PDLIM3, RNASET2, KRT19, GALC, EMX2, IRF6, H1-2, PI3, MNAT1, ISG20, PSD3, MB, MICB, MGAT4A, MAL, DDX60, VIM, CLCA4, MUC4, GOLM1, ALDH5A1, LAPTM4B, ANKRD28,
POU2AF1, ACE2, HIVEP2, BAALC, MSLN, ZNF185, RFTN1, BBOF1, TJP2, PERP, DAXX, S100A14, H2AC6, PLLP, SLC27A6, KLF2, GCNT3, IRF7, TSPAN1, CD55, POU4F1, KCNJ16, OAS1, CFAP298, EPCAM,
HSPA4L, OPTN, IL20RA, MAGEB2, ACTA2, AQP4, PITX3, TKTL1, TCIM, HBS1L, CEACAM6, MXRA7, SPA17, KLF6, ECM1, CSRP3, IL15, ASRGL1, CLEC11A, IFI35, TBX3, ZNF750, ATP2C2, MAPKAPK5, SLC15A2,
EAF2, CXCL3, C3orf52, CLCA2, RPIA, SPARC, RANBP9, PLCL1, IFIT3, FOXL2, PKP2, MAP1LC3B, HOXB6, ICAM2, CLN5, PODXL, ESRP1, PDE4B, ID3, ISLR, ABCA12, NBL1, STEAP1, KRT81, SNCAIP,
GCH1, EDN3, NUDT15, ANXA3, IL10RB, DLD, CKAP4, H2BC5, BCAS1, GATA6, ALDH2, CILK1, RRAD, DYNC2LI1, SNAPC1, CLDN4, SFRP4, MMP7, SLC47A1, FIRRM, LPAR6, GNAS, GFAP, SIK1, TPPP3,
MREG, SCEL, DNAJC12, LY75, RRAGD, WT1, ANKRD6, MYBPC1, CFAP20, VLDLR, RFWD3, FXYD3, LGALS9, IL6R, FAM171A1, TEAD4, NIP7, ZEB1, PEBP1, IMPA1, IGF2BP3, SRSF6, PLAUR, B4GALT6

Decreased expression (250):
RPS4Y1, KDM5D, DNAJA3, EIF1AY, SPINK1, ARPP19, CXCL14, AKR1C2, TGFBI, SETBP1, BEX1, AKR1C1, GPX3, TNC, RTN1, STC2, ACKR3, PTGS2, BHMT2, PPP1R1A, RARRES2, LCP1, NPY1R, CD36, IGFBP5,
RAP2A, OLFM1, ZNF91, SLIT2, LRP8, CALCA, PRKCB, FGA, TBX2, GPC3, ALB, MAFB, PRDX2, ASS1, CHRDL1, AIM2, CES1, PCP4, CRP, SPON2, ZNF589, ADH1B, GBA1LP, ITGA7, FBLN1,
FZD2, ABHD4, TTR, APOB, TBC1D9, ITIH1, LDOC1, ZBTB16, MED13, TGM2, TMEM176B, SDC3, STEAP3, ORM1, E2F2, SELENBP1, MAOA, FRS2, PPP1R3C, EHHADH, NNAT, CP, G0S2, PPL, TIMP3,
TNS3, DNASE1L3, FADS1, PCDH17, HPGD, SLC2A1, APOC3, CLIP3, MFAP4, SLC39A6, CBS, LSM5, LMO3, PHACTR2, PTN, PFDN4, MN1, GPX2, FGL2, MMP2, SLC20A1, TBL1X, PJA1, NID1, FRZB,
SOX11, CBX6, PF4, SORBS1, HPX, PIEZO2, PHKA2, SERPINC1, CITED1, CFH, CD93, SERPING1, PCDH7, NIT1, ABLIM3, TSC22D2, ZCCHC24, MSRB1, OSBPL10, CFHR2, CBX5, ADIPOR2, KIF1A, KPNA6, ADH1A,
SLC16A2, NTS, ZBTB20, PDE2A, PHLDA1, LOX, BHMT, C8B, RTL8C, NEO1, EML3, ADIRF, CALCB, DDX3Y, SMARCC2, FKBP5, IDO1, IGHMBP2, MET, HP, GPC1, ANXA5, NETO2, SLC30A1, CDO1,
RALYL, ACADVL, ADM, ATP5ME, CYP2E1, FOXD1, TMSB15A, FGR, EFEMP2, EXT1, VCL, MARCHF1, TNS1, ATP8B1, CTDSP2, PLIN1, GCLC, FOXF1, MAEA, SLC7A11, CST3, HPN, HTR3A, ABCC8, CA12,
AK4, SNCA, WDR13, PCCB, FGG, SERPINA1, APOH, ELOB, MGRN1, SLC7A8, SELENOP, BRD4, CREBBP, SEC24B, CCR5, RXRA, NOTCH2, RAB6B, RNF128, TFR2, MAN2A1, FLT1, USP9Y, ELN, NOTCH3,
ENOPH1, HAUS2, FLJ22184, TAC1, ASGR2, ATP1A2, AHDC1, MXRA8, ARTN, GABBR1, SLC43A3, APOA1, CD320, PDLIM7, MAT1A, KRT17, CYB5A, ARID1A, F2, SV2C, C1orf216, TMEM176A, BAG3, SLC16A1, UBB,
PFKFB3, ZEB2, DHRS1, CNTN1, ITIH4, DAAM2, CADM1, CDH1, FUT8, SLC4A3, NUMA1, PURA, TMT1A, PRPH, PGRMC2, ITIH3, SEMA3F, KCNN1, SRSF1, ETV5, UBE2K, LIMS2, REC8, NPTN, TMEM158
